Gene list: pentamidine-639
Species: Homo sapiens
Database: Harmonizome dataset CMAP Signatures of Differentially Expressed Genes for Small Molecules
Set type: small molecule perturbation
Association: gene-small molecule associations by differential expression of gene following small molecule perturbation
Measurement: gene expression by microarray

Increased expression (98):
ACAD10, ADD2, APBB1, ARAP3, ARL4D, ARR3, ATF3, BMPR2, CACNA1I, CCN4, CCNG2, CEACAM5, CHAC1, CHRM4, CLXN, CYP2C9, DAPK1, DAPK2, DDIT4, DNAH3, DNAJB14, DNAJC24, DST, EEF1E1, EFEMP2,
EFNB3, EIF1, ELF4, ERP44, FAM162A, FSCN3, GABRA4, GABRQ, GALR3, GML, GNA11, GNRHR, GPR35, GRM4, GRSF1, GUCA1B, HCFC1R1, HIPK2, HLA-E, HOXB1, HOXC4, KCND3, KLF15, KMT2A, LAPTM5,
LARP7, LGALS8, LUZP1, MAGEB2, MEFV, MKRN1, MLN, MRC2, MTMR2, NEU3, NXPH3, ONECUT2, OR10H3, OR6A2, PAK3, PDGFB, PDLIM7, PIGZ, POPDC3, PRKD3, PVR, RMND5A, RPLP2, RPS11, RPS2,
SIAH1, SLC10A1, SLC6A4, SLC7A11, SRC, SYNGR1, TAS2R1, TBC1D4, TBXA2R, TCP11, TMEM143, TMEM161A, TNFSF9, TP53I11, TPT1, VAC14, VEGFA, VPS13D, WDR48, WNK1, ZKSCAN4, ZNF652, ZSWIM1

Decreased expression (99):
- RBM14 (RNA binding motif protein 14)
- ACOT9 (acyl-CoA thioesterase 9)
- RNF39 (ring finger protein 39)
- THBS4 (thrombospondin 4)
- RRAS (RAS related)
- GAMT (guanidinoacetate N-methyltransferase)
- SLC7A2 (solute carrier family 7 member 2)
- MOGAT2 (monoacylglycerol O-acyltransferase 2)
- STAC (SH3 and cysteine rich domain)
- NRGN (neurogranin)
- KLHL28 (kelch like family member 28)
- POLR2F (RNA polymerase II, I and III subunit F)
- BTF3P12 (basic transcription factor 3 pseudogene 12)
- AXIN1 (axin 1)
- SGCE (sarcoglycan epsilon)
- SETBP1 (SET binding protein 1)
- RNASEL (ribonuclease L)
- SMUG1 (single-strand-selective monofunctional uracil-DNA glycosylase 1)
- CBX2 (chromobox 2)
- SNX6 (sorting nexin 6)
- ZNF35 (zinc finger protein 35)
- IFT56 (intraflagellar transport 56)
- ATF7IP2 (activating transcription factor 7 interacting protein 2)
- SUSD4 (sushi domain containing 4)
- THBS3 (thrombospondin 3)
- RHBDD3 (rhomboid domain containing 3)
- FBXO31 (F-box protein 31)
- ZNF668 (zinc finger protein 668)
- KCTD17 (potassium channel tetramerization domain containing 17)
- PAX1 (paired box 1)
- ASCC2 (activating signal cointegrator 1 complex subunit 2)
- C1orf115 (chromosome 1 open reading frame 115)
- BIK (BCL2 interacting killer)
- CTNNBIP1 (catenin beta interacting protein 1)
- LCP1 (lymphocyte cytosolic protein 1)
- RABGEF1 (RAB guanine nucleotide exchange factor 1)
- RECQL4 (RecQ like helicase 4)
- DRP2 (dystrophin related protein 2)
- CPTP (ceramide-1-phosphate transfer protein)
- FRS2 (fibroblast growth factor receptor substrate 2)
- PWP2 (PWP2 small subunit processome component)
- TRABD (TraB domain containing)
- CLDN15 (claudin 15)
- IGKV1D-13 (immunoglobulin kappa variable 1D-13)
- KDM8 (lysine demethylase 8 (putative))
- GSTT1 (glutathione S-transferase theta 1)
- DKK1 (dickkopf Wnt signaling pathway inhibitor 1)
- CYP26A1 (cytochrome P450 family 26 subfamily A member 1)
- ZNF573 (zinc finger protein 573)
- FANCF (FA complementation group F)
- USB1 (U6 snRNA biogenesis phosphodiesterase 1)
- EDC3 (enhancer of mRNA decapping 3)
- ESRP2 (epithelial splicing regulatory protein 2)
- SPAG1 (sperm associated antigen 1)
- CCNL2 (cyclin L2)
- DNAJC12 (DnaJ heat shock protein family (Hsp40) member C12)
- CA7 (carbonic anhydrase 7)
- TANC2 (tetratricopeptide repeat, ankyrin repeat and coiled-coil containing 2)
- SPINK5 (serine peptidase inhibitor Kazal type 5)
- PCSK7 (proprotein convertase subtilisin/kexin type 7)
- KCNMB3 (potassium calcium-activated channel subfamily M regulatory beta subunit 3)
- ARID5B (AT-rich interaction domain 5B)
- NDST2 (N-deacetylase and N-sulfotransferase 2)
- GJA5 (gap junction protein alpha 5)
- NPY1R (neuropeptide Y receptor Y1)
- SLC6A3 (solute carrier family 6 member 3)
- TMEM127 (transmembrane protein 127)
- MTARC1 (mitochondrial amidoxime reducing component 1)
- PECR (peroxisomal trans-2-enoyl-CoA reductase)
- OR52A1 (olfactory receptor family 52 subfamily A member 1)
- PAN2 (poly(A) specific ribonuclease subunit PAN2)
- MAST3 (microtubule associated serine/threonine kinase 3)
- TCEA2 (transcription elongation factor A2)
- OSMR (oncostatin M receptor)
- AP4M1 (adaptor related protein complex 4 subunit mu 1)
- EPHA4 (EPH receptor A4)
- WDR46 (WD repeat domain 46)
- BAGE (B melanoma antigen)
- KRI1 (KRI1 homolog)
- BCL9 (BCL9 transcription coactivator)
- BAMBI (BMP and activin membrane bound inhibitor)
- EXOSC9 (exosome component 9)
- HIVEP3 (HIVEP zinc finger 3)
- RAPGEFL1 (Rap guanine nucleotide exchange factor like 1)
- MUC2 (mucin 2, oligomeric mucus/gel-forming)
- DGAT1 (diacylglycerol O-acyltransferase 1)
- TIMM22 (translocase of inner mitochondrial membrane 22)
- LOC100272216
- COG7 (component of oligomeric golgi complex 7)
- PRKCD (protein kinase C delta)
- NUDT2 (nudix hydrolase 2)
- PMP22 (peripheral myelin protein 22)
- AQP8 (aquaporin 8)
- RPL13P5 (ribosomal protein L13 pseudogene 5)
- ODF2 (outer dense fiber of sperm tails 2)
- GNL1 (G protein nucleolar 1)
- N4BP2L2-IT2 (N4BPL2 intronic transcript 2)
- EMID1 (EMI domain containing 1)
- POGLUT1 (protein O-glucosyltransferase 1)
